# BB-42-FF52_1uM

Organism: Homo sapiens
Source: Harmonizome dataset NIBR DRUG-seq U2OS MoA Box Gene Expression Profiles
Set type: drug perturbation
Association: gene-drug perturbation associations by differential expression of gene following drug perturbation
Measurement: gene expression by RNA-seq

Dose=1uM, Midostaurin, Flt3 (FLK2/STK1) Inhibitors;Angiogenesis Inhibitors;Inhibitors of Signal Transduction Pathways;Protein Kinase C (PKC) Inhibitors targeting FLT3, PRKCQ (Novartis, 9829523)

Increased expression (282):
TIMP1, CDPF1, MT2A, ID3, KRT17, CRYAB, TGM2, COX6B1, NNMT, RPS15, RPS19, RPL37, INSL4, PMEPA1, SHC1, RPL13A, RPS10, HRNR, RPL38, RPL19, TMSB10, SDC4, IL18, CSRP1, RPL31,
RPL28, PDLIM4, PHPT1, CTSB, CST3, PHLDA3, IER3, C11orf24, VGF, CCL3, RPL36, RPL18A, IGFBP7, KIFC3, MT1E, RPL35, RPL4, BAX, PHC2, CXCL8, MRPL13, RPLP1, AVPI1, RPS11, CD63,
FDXR, S100A2, GDF15, RPL27A, RPS18, SSR4, CD59, SAA2, TAF10, FAU, RPL18, TCIM, MIMS2, RPS5, PFDN5, IL32, OST4, RNASEH2A, GALE, SERF2, IL6, GPX1, RPS4X, RPL15, GLRX,
LGALS1, BLOC1S1, RPS27, RHOC, IFITM3, RPL30, MPG, RPS9, NPC2, CEBPB, MZT2B, CSNK2B, TRIM47, MMP9, SCG5, TRAF4, SPNS1, RSL24D1, NOP53, S100A6, MT1H, RACK1, TP53I3, SLC25A37, RPLP2,
KISS1, ELOB, MAGED2, UBA52, SH3BGRL3, RPS3, NR4A3, RPS7, NFKBIE, CSF2, PFN1, RABAC1, APRT, FAAP20, UXT, RPS2, RPL12, SNRPD2, RRAS, IFNGR2, RHOF, IL11, GSTO1, C12orf57, ARPC4-TTLL3,
TRAF1, CCN2, RPL3, CSNK1E, LAMA1, MUC12, RHOG, SQSTM1, GNG11, PARD6G, NECTIN4, TAPBP, OPTN, NDUFA3, IKBKE, MYL2, LTB, DNMBP, SELENOM, TAGLN, RPL26, C19orf33, ERCC1, POLD4, RPL7A,
FTH1, SOD2, SCAF1, CD82, TSTD1, SCAND1, TNS4, KRT18, LAMTOR4, CATSPER1, IFITM2, SMAGP, RPS27L, RPL10A, MZT2A, OCIAD2, PLXNB2, CTPS1, CXCL3, EEF1D, TMEM258, ANTXR1, CIAO2B, LAMTOR2, ASB1,
TSPO, RPL23, TGFA, RELB, ITGB5, RPS13, MT1X, COX4I1, UNC13A, SUGCT, HBEGF, RPL41, TNFRSF14, PRAF2, DUSP2, CCL20, CCL4, LYPLA2, IL4I1, GAPDH, RPS17, ANAPC16, CHURC1-FNTB, RPS16, EI24,
RPL35A, VPS28, DMKN, NR4A1, FUOM, TNF, TADA3, ITM2C, MYL12B, SMIM29, KLHL36, BCL2L1, EIF3K, BLVRB, TNFRSF12A, AP1S1, NINJ1, EHBP1L1, CYSTM1, RPS26, EPHA2, WBP1, TNFAIP1, COX5B, BEX2,
VPS25, MXD4, ZNF593, RPL36A-HNRNPH2, ITGA3, LRP10, NAT16, RPL29, C5orf46, LY6E, BTG2, NFKB2, DPYSL4, NOP10, RASGRF1, TLE5, ZNF90, BIRC3, TRAPPC1, PRKAR1A, SIGIRR, SMDT1, RPS8, RPL34, GPX4,
ARC, ITPRIP, RPS24, MAP2K3, LRRC23, NME1, NME1-NME2, TNRC18, CLTB, RPSA, MAPKAPK3, YIF1A, NDUFB11, C3, INKA2, BTG1, MIB2, EGR1, STAT5A, TMA7, RPL14, ETV4, SELENOW, CHMP2A, RPS28,
AADAC, RPL37A, MRPL41, LRRC8A, TIMP2, NUPR1, SERTAD1

Decreased expression (205):
CENPM, CPA4, DHRS2, PDLIM1, AP1M2, RRM2, MAB21L4, MCM3, BIRC5, PCLAF, CRABP2, BMP4, EDN2, MTHFD2, MELK, KRT80, HSPA1A, MAGED1, CXCL14, TPI1, TFDP1, TMSB4X, GINS2, TIMP3, NPPB,
DTYMK, DNMT1, WNT11, TPM1, KTN1, UBE2C, STMN1, FEN1, EPB41L3, CENPF, MCM7, TK1, NR2F2, CDC6, YWHAH, CAV1, KIF4A, HNRNPD, JPT1, FKBP4, RNF187, TNS3, DPYSL3, FOXS1, CALM2,
CCDC85C, SNAPC1, MN1, KPNB1, PRDX1, EEF1A2, HNRNPAB, PGK1, RNPS1, ZNF106, FANCD2, SRSF2, STEAP3, PGRMC2, SUMO2, HACD3, MARCKSL1, TXNDC5, YWHAQ, AURKA, C1QTNF2, DNAJC5, COL1A1, TMEM177, CCT7,
EEPD1, CNN1, SPARC, AKIP1, ENO1, USP39, CDCA3, SLBP, FLOT1, THOC6, ZXDB, SOX18, ALDH9A1, ARL4C, XPO1, SMC1A, DNAJC9, DNM1, CDKN2C, LOC112694756, PFKP, CTNNAL1, CDK1, TMEM200C, PIGW,
NRM, HMGB2, TMEM37, ELAVL1, TRIP10, KLK6, NES, SH3BP5, PTMA, HNRNPDL, MTHFD1, GADD45B, LMCD1, HNRNPA2B1, CFL2, SLC1A4, TM2D2, KIF23, USP5, NONO, POLA2, SCD, AURKB, CDK4, ANLN,
GLRX5, TACC3, ERG28, NUCKS1, ADI1, GPT2, HAUS8, ESCO2, FSTL1, PCM1, CRELD2, TMSB15B, SDC2, SND1, ENO2, ITGAE, TOP2A, CLDN4, RPN1, HDGF, PDZD2, BAIAP2, TLCD4, NCAPD2, APMAP,
CSE1L, BMS1, JADE1, FAM193B, SUPT16H, MORF4L1, GSTM4, BAG2, GPRC5A, TUBB2B, LDHA, RHOBTB3, CAVIN1, CENPO, CKAP4, CKS1B, MPZL1, ERH, CNOT1, ANP32E, POLR1A, ANP32B, ILF3, RTCB, DNAJB1,
GLS2, PPP1CC, ADAMTS1, ALDH3B1, TRA2B, PTGES3, NUP62, DHRS13, TTF2, SLC19A1, ERBIN, ARID1A, MAPK14, SGCB, HAPLN1, CYCS, KIF11, THY1, RASAL2, PPP4R1, PARP2, DEK, LAPTM4B, CCNE1, CDKN2D,
HMGCS1, SVIP, REXO2, FOLR2, HSP90AB1

Link: https://pubchem.ncbi.nlm.nih.gov/compound/9829523
